A549 NINTEDANIB 1ΜM 24H
Homo sapiens, Enrichr library Sciplex Drug Perturbation Signatures 2025

Set type: genes differentially expressed after treatment with a drug or compound
Resource: https://jaspar.elixir.no/

Up-regulated or higher (499):
PHGDH, CARMIL1, PIK3C2A, GNAS, SLC22A23, ARHGAP35, MBNL2, SLC35F5, CPPED1, MISP, MTDH, RAD51B, UBE2R2, SPG7, AXIN1, ABCC3, FRAS1, COXFA4, KRT8, GAPDH, ASAP1, TRERF1, VKORC1L1, AHCYL2, PUM1,
GABRB3, TMEM123, GRID1, GOLT1B, BICDL1, PRKAR1B, PLAAT3, ARHGAP18, ADAR, IARS1, MPG, SCD, ZFAND3, PTGES2, PTPN14, GALNT15, HSPA12A, DCBLD2, GMEB1, MNAT1, PLA2R1, ISOC2, POLG2, GRIK5, AKR1B10,
SREBF1, SPHK2, ADCY5, PRKCI, AFF4, FOXO1, BCL2L1, RPRD2, FAM169A, KYAT1, POLR2L, WWTR1, PSMD2, ALDH3A1, LRPAP1, EREG, ELF3, SSBP3, RRP7A, WDR19, RNF43, JMJD1C, IPO9, SMURF2, SMARCC2,
FBXO17, VPS35, SOS1, AGPAT3, AKR1C3, PPP1R12A, EPHX1, VPS41, URB1, GPATCH1, CYB5D2, CAPRIN1, SLC7A7, TUBD1, PYGB, KIAA0753, JUP, SLC23A1, PPHLN1, GNPAT, AFTPH, MBTD1, PACS1, SIK3, DNM2,
MAP7, IGSF11, CDKAL1, CLIP2, ATXN7L1, ZNF567, PLEKHB2, EXOC4, MAP3K8, BLTP2, GPX2, RPS19, RARRES1, DHCR24, STAT6, NINL, RSF1, RAP1GDS1, ARHGAP24, COPE, ANXA4, ATP5MJ, UGDH, RALGPS2, CLTC,
PCNX2, LURAP1L, GPR137, CTSS, TBC1D4, ATL2, SERINC3, KRT19, PSMA5, KCNK6, SEL1L3, CYP24A1, DFFA, MBTPS1, ACVR1, PARD3, CERS6, PDXDC1, NFIB, PDSS2, CCT3, LDHB, DPP8, TMTC3, PIEZO2,
ANXA1, NSRP1, FRS2, NLRP2, RABAC1, IBTK, VPS13D, HECTD4, NFE2L1, ATF6, FRMD3, PDE4B, NUMB, TMEM65, FAM168A, ZNF37A, WDR72, DENND1A, VPS13B, USO1, CPLX2, ABCA3, FERMT2, SLFN5, HDAC4,
FUCA2, CELF1, KLHL5, PPP2R1A, SDC1, LARGE1, NFIA, CHST11, PSMG2, TRAPPC9, MACROD1, SMG6, YAF2, ABCC1, SREBF2, BRD7, LRP10, PLXNA2, FAM13A, MYO9A, AKR1C1, NQO1, TSNAX, PPP2R2C, BCL2L13,
RHOBTB1, MAP3K21, BCLAF1, FBXL20, PDE10A, CCDC14, SLMAP, PBX3, DDRGK1, MOGAT1, VMP1, NACA, MGME1, DPYSL2, SLC6A6, COQ8B, SPPL3, RTN3, SERPINB6, KRT18, GCLC, EMC7, MAP3K1, MACF1, CUX1,
MBNL1, PDE7A, KCTD1, CST3, PGAP2, TK1, PRKDC, RBM47, FBXO28, SPIDR, RNF216, EBF1, PKM, EVA1C, TRIM56, PNPT1, RNF38, MAP3K5, TUBG2, SLC7A11, SYMPK, PDPR, DSCAM, FGD6, TBC1D5,
TMX1, MYL6, NT5C3A, ENAH, FBXW8, RNFT2, LRSAM1, CNTN1, ST3GAL2, POLA1, ZNF251, EIF4B, PLEKHA5, MAST2, TASOR2, GCNT2, RBMS1, ANKS1A, ATXN2, TMEM135, SETX, PEX14, CCDC92, TMEM9B, LSM14A,
PAQR5, NUCB1, TPD52L1, UBR4, PGGT1B, MYCBP2, SRR, RPS27A, LATS1, NFAT5, BSG, TBXAS1, ATAD2, DENND4C, RPLP2, ATP1B1, CLSPN, TMEM132A, DNM1, KDM2A, LGR4, R3HDM2, KDM4C, GORASP2, NPAS2,
CNOT1, MZT2B, DOCK3, ACACA, TRIM66, TESC, BTRC, BRIP1, ANKRD13D, SYNE2, MAD1L1, BRI3BP, MARCHF6, TMEM223, ALCAM, PROC, SRPK2, ASXL2, GIGYF2, TRIM14, CDYL, OSGIN2, SLC27A4, LDAH, AFF1,
ZNF644, AAK1, MIB1, FBXO11, EIF4G3, SELENOI, DHX8, ATG10, WDR54, PHF3, HSPD1, PICALM, ACBD3, KCTD3, MAML3, KANSL1, TM4SF20, KHDC4, EIPR1, RPSA, CPEB2, NSMCE2, ZNF586, ERC2, PIBF1,
MRPL41, ABHD12, CLU, SUZ12, RREB1, FAM120A, CHAF1A, TPD52, DOCK10, C1QBP, ABTB3, SFRP1, AP2A2, EXOSC7, B4GALT5, AGPAT5, DIS3L2, ZBTB38, KDM5C, LGALS3BP, KIAA0232, KHDRBS1, LNX1, DENND11, ZNF235,
GPBP1, CNOT6, GMCL1, PBX1, CEMIP, UQCC1, CIAO3, TBCK, SLC38A10, RAB11FIP1, ADIPOR2, PPP2R5A, LRP5, SKIC3, STK38, UBP1, DMXL2, DDHD1, PHACTR4, DENR, S100A4, CCNJL, WDR59, KIAA0586, LRBA,
ARID1B, BRK1, MANBA, OGT, NR6A1, NLN, HERC4, UTRN, EXO1, GNB1, MLEC, SBF2, SRC, TACC3, MAST4, FLNA, HUWE1, ACAP2, PABPC1, ABI2, XPO7, FERMT1, GALNT11, KPNA3, HORMAD1,
TAF15, SFT2D2, FAM120B, LHFPL2, CDK17, KIDINS220, MBD5, IGF1R, NDUFS8, COX6B1, ZNF609, AKR1C2, MUSK, HNRNPD, LPP, SLC9A7, RAB3GAP1, SMG1, EMP2, GPATCH2, UBR2, SERPINE1, TBC1D14, NSMCE1, NQO2,
TMEM50A, NEBL, THRAP3, HADHB, EIF3A, PHF21A, IFNAR2, HECW1, FDPS, RTN4, CHD1L, SMIM14, THADA, MAX, ARID1A, ANK3, PHF14, EPB41L4A, ZNF169, IL18, SLC39A10, AGPAT4, SPINT2, HEATR5B, PRKD1,
HEXA, YIF1B, CD2AP, CDR2L, CNIH1, AHNAK2, UVRAG, TTLL10, TNFRSF21, ARRB1, GLIS3, RBBP6, RPH3AL, WWP1, GPATCH4, ZFC3H1, NUCB2, EP400, ZNF43, APP, RBM41, SLC35F6, MDFIC, PTK2

Down-regulated or lower (500):
AATF, ACACB, ACLY, ACSL3, ACTG1, ACYP2, ADAM10, ADGRA3, AGAP1, AGO3, AGR2, AGTPBP1, AHI1, AK3, AKAP1, AKAP10, AKAP12, AKT3, ALDH2, AMIGO2, ANAPC5, ANKRD11, ANKRD17, ANKRD52, ANXA2,
AOPEP, AP1G1, APBB2, ARF4, ARHGAP11B, ARHGAP21, ARHGAP26, ARHGAP42, ARHGAP5, ARHGDIA, ARHGEF28, ARL15, ASCC3, ASH1L, ASPH, ASXL1, ATP2A2, ATP2B1, ATP6AP1, ATP8B1, ATRX, AVEN, AXL, BCAP31, BCAS3,
BDP1, BICC1, BICD1, BIRC6, BMPR1A, BMPR1B, BMPR2, BMS1, BPTF, BRD4, BTAF1, CA12, CACNA2D1, CAMSAP2, CAND1, CANX, CARNMT1, CBFA2T2, CCDC57, CCDC6, CCNI, CCNYL1, CCSER2, CCT2, CDC42BPA,
CDC42SE2, CDC73, CDK13, CDK7, CEMIP2, CENPE, CENPF, CEP170, CFLAR, CHGB, CHORDC1, CLASP1, CMSS1, CNKSR3, CNTNAP3, CNTNAP3B, COPZ1, COX4I1, CRACD, CRIM1, CSGALNACT1, CSNK2A2, CSPP1, CSTPP1, CTNNA1,
CUL3, CUL4B, CYFIP1, DCAF7, DCDC2, DDX5, DENND4A, DGKD, DHDDS, DIAPH2, DNAJC7, DOCK4, DOCK5, DSG2, DSPP, DST, DYNC1H1, DYRK1A, EEF1D, EFNA5, EFTUD2, EGLN1, EIF6, ELMO1, EML4,
ENSA, EP300, EPB41, ERBB3, ERC1, ERMP1, ERN1, ERO1B, ETF1, ETNK1, ETV6, EXT1, EYA4, EZR, FAF1, FAM107B, FAM133B, FAM168B, FAM171A1, FAM20B, FANCA, FAT1, FBXL18, FGA, FGB,
FKBP14, FLVCR1, FMN1, FN1, FOSL1, FOXK2, FOXP1, FRYL, FTL, GALM, GAPVD1, GBE1, GCLM, GCN1, GEN1, GLCE, GLTP, GLYR1, GMDS, GNE, GOLGA4, GOLGB1, GPCPD1, GRAMD1A, GRAMD1B,
GSR, H1-10, HDHD3, HDLBP, HLCS, HNRNPC, HNRNPL, HNRNPR, HNRNPU, HOOK3, HP1BP3, HSP90AA1, HSPA5, ICE1, ICE2, IL17RA, IL1R1, IMMP2L, INO80, INTS2, INTS9, IQGAP1, IRS2, ITGB1, ITGB5,
ITPR2, KANSL2, KDM5B, KIAA1549, KIAA1671, KIF2C, KPNB1, KRCC1, KRIT1, KTN1, LAMB1, LARP4, LBR, LDHA, LIMCH1, LIMS1, LIN9, LMBR1, LMTK2, LNPEP, LPGAT1, LRIF1, LRMDA, LRRFIP2, LSM12,
LTBP1, LTBR, LUC7L, LYRM4, MAP1B, MAP3K13, MAP3K14, MAP3K2, MAP3K20, MAP4K3, MAPKAP1, MARCHF7, MARK3, MCCC2, MCU, MDM2, METTL15, METTL16, MGLL, MKI67, MLPH, MMD, MORF4L1, MRPL13, MRTFA,
MSI2, MTCL2, MYDGF, MYH9, MYLK, MYO15B, MYO1B, NBAS, NCEH1, NCOA2, NCOA3, NCOR1, NDFIP2, NEIL3, NEMF, NEO1, NF1, NFE2L2, NIPBL, NOP58, NR4A1, NRG1, NRP1, NSD1, NSD3,
NUDCD3, NUP42, NUP88, OLA1, OSBPL8, OSBPL9, P4HB, PAFAH1B2, PALLD, PALS1, PAN3, PARD3B, PCDH9, PCED1B, PDCD6IP, PDE1C, PDE8A, PDIA3, PDIA4, PDLIM5, PDZD8, PER2, PFKFB3, PGK1, PHC3,
PHKA2, PKN2, PLCB1, PLEKHA7, PLEKHG2, PLIN4, PLPP1, PMM2, POLR3B, POTEF, POU2F1, PPA2, PPP2R5E, PPP4R1, PPP6R2, PRDX1, PRICKLE2, PRKCA, PRKCSH, PROSER3, PRRC2C, PRSS23, PSMB7, PSMD12, PSME3IP1,
PSPH, PTGES3, PTPN11, PTPRJ, PUM2, PUM3, PUS7, QRICH1, RAB10, RAB1A, RAB3GAP2, RAB6A, RAB7A, RAP1GAP2, RARB, RASSF3, RBFOX3, RBM19, RBM3, RBPMS, RDH11, REEP3, RERE, REV3L, RHEB,
RHPN2, RIN3, RLF, RNF19A, RNF213, RNF4, RO60, ROCK2, RORA, RPL11, RPL19, RPL23, RPL27A, RPL37A, RPLP1, RPRD1A, RPS11, RPS16, RPS5, RPS6, RPS6KA3, RSL1D1, SCAF11, SCML2, SDK2,
SEC11A, SEC31A, SENP6, SERF2, SERGEF, SF3B1, SFTPA2, SH2D4A, SH3D19, SH3PXD2B, SHLD1, SHLD2, SIPA1L3, SKIL, SLC12A6, SLC22A3, SLC35D2, SLC39A11, SLC39A14, SLC4A4, SLC7A5, SLTM, SMAD2, SMAD3, SMAD5,
SMC5, SNRPB, SNRPD2, SNTB2, SP3, SPG11, SPRED2, SPTBN1, SQSTM1, SRP54, SRRM1, SSRP1, STAT3, STK24, STRN3, STX8, STXBP4, SYNJ2BP, TACC2, TAF1, TAOK1, TAOK3, TATDN1, TBC1D22A, TBC1D8,
TBL1X, TCF7L2, TCOF1, TCP11L1, TECPR2, TENT2, TFDP2, TFG, TFPI, TGFBI, TGFBR2, TLN1, TM4SF1, TMCC1, TMED10, TNFRSF10B, TNFRSF1A, TNPO1, TNS3, TOP2A, TP53, TPM1, TPM4, TPR, TRA2A,
TRPM7, TSPAN14, TTC17, TUBA1C, TUBB, TUBGCP5, TUFM, TXNDC11, TXNRD1, UBAP2, UBC, UBE2E1, UBE3C, UBL4A, UBR1, UCHL1, UGGT1, UNC5D, USP32, USP34, USP36, USP48, VCAN, VCP, VDAC2,
VDAC3, VTI1A, WDR12, WDR26, WIPF2, WNK1, WRN, WSB1, XIAP, XPNPEP3, XRCC5, YIPF4, YWHAZ, ZBTB20, ZC3H14, ZER1, ZFP36L1, ZNF106, ZNF33A, ZNF407, ZNF496, ZNF875, ZSWIM6, ZSWIM7, ZZZ3
